Organism: Homo sapiens
Source: Harmonizome dataset Tahoe Therapeutics Tahoe 100M Perturbation Atlas
Set type: drug perturbation
Association: gene-drug perturbation associations by differential expression of gene following drug perturbation
Measurement: gene expression by RNA-seq

Increased expression (100):
PABPC1, GPRC5A, PSD3, POTEF, DST, EEF2, KTN1, GBE1, NFAT5, ZDHHC14, IMMP2L, TP63, PLK2, BNIP3L, FMNL2, ZFP36L1, TOP2A, HSP90AB1, SERPINA3, ENO1, EIF2AK2, ERRFI1, SERPINE1, P4HA1, EHBP1,
PLEKHA4, CAPRIN2, AKAP9, RUNX1, SET, PHLDA1, VMP1, ANGPTL4, DPYD, CCNL1, ENO2, USP34, B2M, MKI67, HSP90AA1, RAD51B, EIF4G1, TXNIP, LDHA, BPTF, CENPF, HDAC9, TSC22D1, TANC2, EPHA4,
TPM3, ZNF638, MBNL2, HSPA9, TPR, CADM2, PRRC2C, APP, PCBP2, SRGAP1, RNF213, CDK19, MYADM, JMJD1C, EREG, TIMP2, SRRM2, NUCKS1, RERE, KMT2E, OSBPL8, VEGFA, PKM, MBD5, ANKIB1,
SRSF11, ATP2B4, SYNE2, PTPRF, SEMA3C, BRD2, SLK, CXCL8, GCLM, PRKRIP1, XPO1, SLC38A2, TBC1D5, IL1RAPL1, PCM1, MBNL1, ERC1, MINDY2, IGF2BP3, TNS3, BRD4, LPP, EGR1, DNER, CSNK1A1

Decreased expression (100):
HSPA5, TMSB10, LOC112694756, GAPDH, AHNAK, RPL35A, RPL12, RPLP1, TPT1, KDM3A, RPS8, RPL26, RPS24, RTN4, HSP90B1, PYGB, GPAT3, HDLBP, RPL23, RPL34, GNB1, WARS1, SLC4A7, GNAS, TMEM41B,
RPS27A, GCNT2, MARCHF6, RPL6, ARF1, RPLP0, BZW1, DDX5, RPL4, RPS4X, YBX1, RPL11, B4GALT5, SMURF1, NAMPT, TMSB4X, HNRNPA2B1, SRGN, OLA1, RPL9, ERO1A, IFNGR2, RAB1A, RPL38, CFDP1,
GOLT1B, PDIA5, EMP1, TMEM263, CANX, RPS6, RHEB, HIF1A, ARPC2, PPP2CA, HNRNPK, TNFRSF10B, RPS23, PTMA, ZNF267, SEPTIN2, EEF1A1, RRBP1, POLR2A, AGO2, RPS20, HMGB2, SLC38A1, MAPK8, RPL19,
RPL30, NFE2L2, KPNA4, MECP2, OGA, RPL17-C18orf32, SPRY4, SENP5, ETNK1, ZNF644, AP3B1, RPS28, RPL37, CALU, UBE2E3, ELOVL5, SCD, FBXO34, RPS6KA3, ARFGEF2, NPR2, EEF1B2, ZFAND3, SEC61A1, RRAS2

Gene list: γ-Oryzanol_MIA PaCa-2
γ-Oryzanol perturbation in MIA PaCa-2 cell line (Tahoe Therapeutics)
